# BRD-K98938484

Organism: Homo sapiens
Source: Harmonizome dataset LINCS L1000 CMAP Chemical Perturbation Consensus Signatures
Set type: small molecule perturbation
Association: gene-small molecule associations by differential expression of gene following small molecule perturbation
Measurement: gene expression by L1000 assay

Increased expression (233):
HOXA6, MYL9, SCNN1G, GPX1, HCLS1, ADRA2B, FBXO40, ANAPC15, HOXA3, TRMT112, OSM, RARRES2, TSPY1, ARHGDIB, BANF1, PLAAT2, USP14, LY6D, PLA2G3, JMJD4, LINC00339, DBP, CD48, LST1, NDUFA7,
MRPL23, PSMB3, AKIP1, NXN, ZCWPW1, CD300A, ADAM19, GADD45GIP1, MYBPC1, IFT88, SLC2A10, ALPK3, ASMTL, PTPRT, SLC1A2, HLA-DRA, LSM12, DENND2B, SFXN1, CDKL2, RNASE6, SLC6A13, PRSS23, H1-4, TAF10,
CA14, HSPB6, ST6GALNAC2, KRR1, MRAS, CDK6, GRIN1, CORO1A, HOXC8, HS1BP3, NT5C3A, ILK, TP53, GAMT, MADCAM1, BARX2, PAAF1, ALDH3A2, COPE, IFIT5, TAGLN, ACTL6B, RENBP, LSM4, FGF23,
MAP3K20, TERT, TEX13B, EDA2R, CNN2, FTCD, COPZ2, SLC25A23, RNF141, UBE2NL, LOC100130331, CD33, FIBP, PYCARD, FBXL2, FOXP3, CASQ2, NABP2, PRB1, MYBPC3, KRT6B, DMAC2, DPYS, C19orf53, TIMM10,
LILRA4, APBB1IP, PYGM, SLC66A1, DUOX1, CAB39L, CD86, PTPN9, RRP9, CD37, CNGB3, ARMC6, ENTPD1, PRAMEF11, EFEMP2, FES, MRPL57, GNAO1, CREB3, RFX2, FUZ, WNT16, TRPM2, RAB38, TGM4,
RPH3A, B4GALT7, CNN1, TRIM13, OGFRL1, ONECUT1, CUEDC2, JAM3, MAP7D3, ORC3, PTPRCAP, IFIT1, GATD3, NCF4, SPIDR, ABCG4, WDR70, PPIB, COX6A2, HGH1, RAB3IL1, KCNC3, COMMD9, HES2, PKD2L1,
CYBA, CDCA3, UQCC1, NPY6RP, ABO, KRT13, KRT5, DNAAF1, POMT1, PIGP, HRAS, RAB3D, PRR34, KRT6A, NDUFS7, CDH3, GATA2, LILRB1, ANKRD2, B9D1, TNFSF10, KLK15, CCKBR, GLB1L, RUVBL2,
FAM174B, GPX4, NIPSNAP1, TARBP2, RRAGB, AIF1, IFITM3, ITGB2, CDH6, PHAF1, TLR5, VASP, SUGCT, HERC6, ITGA2, ARMCX4, SLC66A2, CST8, MAL, NUDT15, LY86, PUS7L, TSPAN12, TM7SF3, MRPL49,
GPR50, AASDHPPT, STARD13, RCBTB2, NDUFS8, MYOT, POSTN, SPATS2, LHX5, BRD3OS, UROS, DDX60, PSMB6, MRPL44, CCDC57, HLA-DRB1, CPAP, GTF2F2, LENEP, SLC45A2, BCAS4, CSTA, DIPK1A, PYCR3, POLD1,
RWDD2B, ZNF16, CA5A, BHMT, PITPNC1, HCFC1R1, NDUFAF3, RPL26L1

Decreased expression (188):
CLASRP BAIAP2L2 AACS SLC20A1 UGT8 SEMA6D HOMER1 EGR3 USP53 GNPDA1 SLC30A1 KDM7A COL14A1 DMP1 KIFBP EZH2 SNX29P2 ALAS1 FUS MARK3 ZNF84 MSL3 DDX5 MAPK8IP3 HNRNPDL
MMP16 OR11A1 COL2A1 CD34 ZNF695 SMIM14 FGFR1 TFF3 PIGG EGR2 LAMA3 WAPL SLCO5A1 MEX3C IL6 LIF NRBF2 IMPA2 CCDC93 CCNT2 PHKB FOXO4 RAB3GAP1 PDHA1 ZNF510
PI4K2A ST3GAL1 OR7A17 JMJD1C STK17A DEPDC1B IGF2R ACAD8 HIVEP1 FOXJ3 PCDH9 ADAMTS9 SECISBP2L CDH17 CSGALNACT2 SLTM CHRNB4 TNPO3 NASP KAT6A KCTD9 OR2F2 DLST VPS4B WDTC1
PTPRR FCGR1A RALGPS1 TCFL5 TRIP4 FIP1L1 CAMTA2 PLAGL2 NLGN4X SI KIN ITGA9 STX18 DUSP6 PIWIL1 ANK3 SRSF5 PRRC2C NUMB MYO1D UQCRH PLCXD1 KLHL20 SLC19A2 MOCOS
ARL14 GUCA1A FUT9 ATP6AP2 ZBTB14 BLVRA ABCG1 MIR22HG PGRMC2 MED14 ERCC5 CYP27B1 GFPT2 TSPAN8 ITM2A OGN QTRT2 ZNF227 TNXB OR1E1 HSD17B2 CROCCP2 UPF3B CLCC1 RCOR1
EGR4 TMEM254 DLL3 STK26 IST1 EP300 OFD1 PCDHB8 ZC3H11A NFATC2IP LCOR BTN2A1 HAPLN1 CDIPT B4GALT4 CFAP43 NOVA1 YBX1 YY1AP1 PER2 KERA SF3A1 TOB2 EFNB3 MLXIP
LAMB1 CRYBG1 SEC24D DMTF1 TNKS2 PPP2R5A GCC1 RFPL1 THAP9 TAF1A BMP6 TRIB1 IL13RA2 GCC2 TMEFF1 ZMIZ1 SNRNP70 COL11A2 VCPKMT GREB1 MEF2D TNFRSF10B HARS2 LILRB5 KBTBD2
CRAT ARHGEF2 HPGD MCL1 ELF4 RORB CX3CL1 OGA CDK5RAP3 ANKRD55 PPP4R4 LINS1 MAEA
